Organism: Homo sapiens
Source: Enrichr library HDSigDB Human 2021
Set type: gene signatures collected for Huntington's disease research
Resource: https://www.hdinhd.org/

Genes (159):
ACKR3, ADGRA3, ADIPOR2, AGT, AHCYL1, AHNAK, AK4, AK4P3, ALDH1L1, ALDH6A1, APOE, AQP1, AQP4, ASCL1, ATP1A2, AZGP1, BAG3, BAZ2B, BBOX1, BCL2, BCL6, BDH2, BTG1, C4A, C4B,
C4B_2, CAPN2, CD44, CEP350, CHI3L1, CLK1, CLMN, CSRP1, CXCR4, DDIT4, DHCR7, DNAJB1, DNAJB6, EDNRB, EFEMP1, EFHD1, EGFR, EMP3, EMX2, EPHX1, ERBIN, ETNPPL, EZR, FAM107A, FAT1,
FERMT2, FGF2, FLCN, G3BP1, GEM, GFAP, GJA1, GMNN, GRAMD2B, HEPH, HSPA1A, HSPB1, ID4, IFITM2, IFITM3, IFRD1, IL17RB, ITGB4, ITPKB, JMJD6, KCNJ2, KCNN3, KIAA0930, KLC1, KTN1,
LAMP2, LGR5, LHX2, LPL, LRP4, MAFF, MID1, MID1IP1, MKNK2, MLC1, MT1X, MT2A, MT3, MYBPC1, MYO10, MYOT, NFKBIA, NOTCH2, NR1D2, NR2E1, NTRK2, NUPR1, PALLD, PAPOLA, PAX6,
PBXIP1, PDE4DIP, PDLIM5, PIEZO2, PLOD2, PLPP3, PLSCR4, PLTP, PNISR, PON2, PRDX6, PRP4K, PTBP1, PTCH1, RAB13, RAB31, RALGDS, RGCC, RHOBTB3, SAFB2, SASH1, SDC2, SDC4, SGK1, SIRT1,
SLC14A1, SLC1A3, SLC38A2, SLC5A3, SLC7A11, SLCO4A1, SOX2, SOX9, SPON1, SRSF7, SSPN, STAG2, STOM, TAX1BP3, TBL1X, TBL1Y, TCF7L2, TMEM176B, TMEM47, TMT1A, TNPO1, TNS3, TOB1, TOB2, TP53BP2,
TPD52L1, TRA2A, VCAN, WFS1, ZBTB20, ZC3HAV1, ZFP36L1, ZMYND8, ZNF652

Set: Genes Up-Regulated In HD Grade 2 Markers In Human Frontal Lobe BA4 (HG-U133A) GSE3790
Study: GSE3790
